CPC013 HEPG2 6H-mls-0315872.0001-10.0
Homo sapiens, Enrichr library LINCS L1000 Chem Pert

Set type: genes differentially expressed after treatment with a drug or compound
Resource: https://clue.io/

Up-regulated or higher (59):
- ELOC (elongin C)
- HES1 (hes family bHLH transcription factor 1)
- ZNF91 (zinc finger protein 91)
- PSMD9 (proteasome 26S subunit, non-ATPase 9)
- AP3D1 (adaptor related protein complex 3 subunit delta 1)
- ACO2 (aconitase 2)
- SLC5A6 (solute carrier family 5 member 6)
- METTL4 (methyltransferase 4, N6-adenosine)
- SYNGR3 (synaptogyrin 3)
- CREB3L1 (cAMP responsive element binding protein 3 like 1)
- IFNA2 (interferon alpha 2)
- HLTF (helicase like transcription factor)
- CASP1 (caspase 1)
- GLP2R (glucagon like peptide 2 receptor)
- AAK1 (AP2 associated kinase 1)
- ADD3 (adducin 3)
- ANKRD12 (ankyrin repeat domain 12)
- RAB27A (RAB27A, member RAS oncogene family)
- ABCA1 (ATP binding cassette subfamily A member 1)
- ADGRB1 (adhesion G protein-coupled receptor B1)
- ZNF821 (zinc finger protein 821)
- USP14 (ubiquitin specific peptidase 14)
- ERGIC3 (ERGIC and golgi 3)
- EP300 (EP300 lysine acetyltransferase)
- GATA3 (GATA binding protein 3)
- SOX4 (SRY-box transcription factor 4)
- ASGR2 (asialoglycoprotein receptor 2)
- ARHGAP35 (Rho GTPase activating protein 35)
- CNTN2 (contactin 2)
- GORASP2 (golgi reassembly stacking protein 2)
- CD81 (CD81 molecule)
- ATG9A (autophagy related 9A)
- DR1 (down-regulator of transcription 1)
- CASKIN2 (CASK interacting protein 2)
- ULK2 (unc-51 like autophagy activating kinase 2)
- CIB2 (calcium and integrin binding family member 2)
- HLF (HLF transcription factor, PAR bZIP family member)
- BAHD1 (bromo adjacent homology domain containing 1)
- CLDN7 (claudin 7)
- XBP1 (X-box binding protein 1)
- EIF3D (eukaryotic translation initiation factor 3 subunit D)
- DCUN1D4 (defective in cullin neddylation 1 domain containing 4)
- REX1BD (required for excision 1-B domain containing)
- CDKN1C (cyclin dependent kinase inhibitor 1C)
- ZNF862 (zinc finger protein 862)
- SLC25A16 (solute carrier family 25 member 16)
- ASMT (acetylserotonin O-methyltransferase)
- KCND3 (potassium voltage-gated channel subfamily D member 3)
- CLN3 (CLN3 lysosomal/endosomal transmembrane protein, battenin)
- BUB1 (BUB1 mitotic checkpoint serine/threonine kinase)
- RPAP1 (RNA polymerase II associated protein 1)
- ALDOB (aldolase, fructose-bisphosphate B)
- WDR26 (WD repeat domain 26)
- SGF29 (SAGA complex associated factor 29)
- B3GALT1 (beta-1,3-galactosyltransferase 1)
- CAPRIN2 (caprin family member 2)
- ATXN7L1 (ataxin 7 like 1)
- NOC2L (NOC2 like nucleolar associated transcriptional repressor)
- ATP5MG (ATP synthase membrane subunit g)

Down-regulated or lower (37):
AMBRA1, ASS1, ATP6V0A4, ATP9A, ATXN10, CADM1, CARTPT, CCNB1, COA3, COPS7B, CRK, CYP2A7P1, CYP2E1, DTNA, DTX2, GNG5, HAVCR1, HTR5A, HUS1, IGHM, INTS9, ITCH, ITGA2B, JMJD7, KIF17,
LDAH, LHCGR, MLEC, MPZL1, NPM1, NR0B2, PIGF, TJAP1, TXNRD1, ZWINT, ZXDB, ZXDC
